# AA-58-FJ71_0.01uM

Organism: Homo sapiens
Source: Harmonizome dataset NIBR DRUG-seq U2OS MoA Box Gene Expression Profiles
Set type: drug perturbation
Association: gene-drug perturbation associations by differential expression of gene following drug perturbation
Measurement: gene expression by RNA-seq

Dose=0.01uM, Staurosporine, Signal transduction modulator;Protein Kinase C (PKC) Inhibitors targeting CAMK2B, CAMK2G, PRKACA, PRKACB, PRKACG, PRKCG, PRKCH, PRKCI, PRKCZ, MAPK7, MAPK12, CCNA1, MAPK15, MAPK6, MAPK4 (Novartis, 44259)

Increased expression (300):
TIMP1, TCIM, S100A2, CHRNA9, ID3, ID1, HRNR, MMP10, MT2A, NR4A2, CXCL8, S100A6, NNMT, PMEPA1, IER3, EREG, PDLIM4, CEBPB, CHI3L1, VGF, CTSB, S100A9, MCL1, IL11, CCL20,
DUSP2, RNASEH2A, KRT17, RHOB, IGFBP5, CD63, CD59, PHC2, SQSTM1, GCNA, PHLDA2, TM4SF1, KRT6B, SDC4, TRAF1, RPL13A, SLC25A37, KRT6A, TPT1, C12orf57, DNAJC12, SERF2, ITGA2, SOD2, HBEGF,
GNG11, UXT, SLC20A1, RACK1, EFHD2, TUBA1A, SHC1, RPL28, SPOCD1, NDRG1, MMP9, CSNK1E, PTPRN, IER2, RPL10A, TSC22D1, FTH1, EIF3K, HTRA1, TMEM219, SH3BGRL3, SERTAD1, SPNS1, CD55, CXCL3,
POLD4, TNS4, SMOC1, RPLP2, CSF2, FTL, PFN1, IFITM3, SMOX, TADA3, EEF1D, EGR1, COL6A1, RNASEK, HNMT, FAM177A1, SLC25A6, SYN1, TNFRSF12A, PLEK2, KLF2, EPHB6, BMP6, LGALS3, NR4A1,
FAM89B, OCIAD2, IRAK2, C3, MUC12, SERPINE2, LEPROTL1, OLFM1, TLE5, GSTO1, RPS16, GPX4, UBALD2, KIFC3, MT1X, RPS4X, ADGRG1, SMIM29, SELENOW, HLA-A, TGFA, CLTB, RPS2, SMDT1, NOP53,
PPFIBP1, HPCAL1, GRAMD1B, GRN, PFDN5, GSN, ITM2C, YPEL3, GDF15, TMEM258, RPL15, GABARAP, CSRP1, LYPLA2, SFTPA2, ATP5MC2, AREG, PPP1R18, DYNLRB1, ZC3H12A, IQSEC2, RPL30, CST3, ETV4, MAP1LC3B,
RELB, GFPT2, ZYX, MZT2B, BLOC1S1, LGALS1, HR, VEGFB, HSPA6, ADPRHL1, ERCC1, PHLDA1, KRT81, TGFBI, AGTRAP, TMEM158, IL1A, PTRHD1, SELENOM, GMFG, B4GALT1, TCN1, ARPC1B, ABCG1, ETFB,
MAD2L2, RHOF, GMNN, ZNF358, SERPINB8, MAGED2, SLC38A1, TMEM132A, GTF2IRD2B, ZSWIM7, KCNF1, ASB1, MAFF, RABAC1, CREB5, CXXC5, EPAS1, KLHL26, RPL19, LIMD2, ARPC4-TTLL3, ERGIC3, FRMD8, SSR4, BMP2,
RNF130, PTGS1, RHBDD2, PFDN2, RPL18A, XKR7, MAML3, PDE10A, RHOC, S100A11, CYSTM1, GLRX, LARP6, MICALL2, TIMP3, EHBP1L1, WDR45, LOC102724023, LIF, MRPL13, TAFA5, TMSB10, SIGIRR, KLHDC8A, IL32,
PLAU, SCG5, NFKBIE, EIF1, FOS, DCBLD2, UBL4A, MAP2K3, MAFK, DHRS3, RRAS, TPM4, ITGB5, TNFRSF1A, UBE2QL1, RGL2, ANTXR2, CHCHD5, UBXN6, MMP3, PPIB, FMNL1, LAMTOR1, EMP1, ARID5A,
TMBIM6, ACTG1, COX6A1, RASGRF1, LRRC41, NFKBIL1, TAPBP, ID2, PPP1R16A, LY6E, NAT16, OAF, FN1, RPS9, SH3KBP1, IL18, SPHK1, CIB1, CARD6, PTGS2, BCL6, NR3C1, RARA, TNFAIP1, YPEL1,
SERPINA1, JPH3, CCDC184, PRAF2, RAC2, RNPEPL1, CACNA2D4, ITPRIP, PIK3IP1, NBEAL1, CSRNP1, PLK3, MARCKSL1, GBP2, SLC25A45, CCNL2, TEAD2, RPS19, FAM177B, RPS18, KLHL24, RPS3, H6PD, UBA52, BTG1

Decreased expression (363):
PCLO, CLPTM1L, PDLIM1, EDN2, AP1M2, KRT80, ZNF404, TMEM45A, CPA4, TPM1, BMP4, SH3D19, NPPB, KRTAP2-3, RRM2, CMSS1, SNAPC1, ANXA10, FRMD6, ANO2, TRIP6, TNNT2, SUN3, MMP24, JPT1,
TNNI3, PPP1R13L, PLAC8, TRIM58, ST6GALNAC5, COTL1, CDC6, MOB3B, CAV1, DYSF, DAGLB, AMIGO2, MCM3, RAB11FIP1, ZXDB, EBNA1BP2, PDXK, LRRN1, PLK2, DHRS2, XPO6, POLA2, SHISA9, NF2, LAYN,
LGALSL, LACTB, LRRC20, TXNRD2, MAB21L4, ADAMTS12, STMN1, PDLIM2, LOXL4, NUP62, HSPA1A, CAVIN1, MRPL14, LCTL, VSTM1, CSE1L, TENT5B, CYTH3, KRT18, WTIP, CALM2, ANXA8L1, HSP90AB1, NR2F2, SHOC1,
TGFB2, MAP3K7CL, DTYMK, FASN, MCAM, IL31RA, CCT7, CCDC80, FSTL1, MRPL41, PGRMC2, AOX1, ANXA2, SIVA1, RTCB, HSPD1, FDFT1, SYTL3, PGK1, PAICS, DNAJC9, PPP3CA, AXL, MYEOV, MTHFD1,
ANXA11, HDGF, ERBIN, SMG9, POLR3K, MISP, REXO2, GABRA5, NOP56, NDUFAF8, DNAJA1, HNRNPD, FEN1, MCM4, SDHA, COL12A1, ARL4C, EXT1, MAGED1, NME1, DTL, GSTM4, NUAK1, MELK, ANP32B,
TMEM37, MAP1B, TUFT1, GPATCH4, AFG3L2, EIF3C, BEX2, SH3BP5, ATP5PB, PFKP, POP7, HAPLN1, CYB5A, NMT2, XPO1, C1orf198, NCOR1, SCHIP1, JADE1, GADD45B, SEMA3B, CTSC, PSAT1, CYCS, MTHFD2,
PARP2, PLEKHG3, LMCD1, EZR, UQCR10, SDK1, DCHS2, TRPM2, KNSTRN, RFLNB, HJURP, PCID2, CITED2, MN1, SDC1, POMGNT2, GINS2, PKP2, FIGN, PTAR1, GCNT1, MYL2, RAN, PBK, MIEF2,
FDPS, FOXO6, CCT3, CDKN3, CCNE1, MTUS1, DNAJC1, XRCC6, MBLAC1, MRPL11, UTP18, PSMC3, TRIP13, SLC22A5, SRSF2, SAV1, CDC45, NASP, CCNB1, HNRNPDL, ERCC2, GTF3C5, TRIM6-TRIM34, IPO4, PPA1,
RUNX2, CDC20, KRT33B, POLR3C, ADAT2, NAE1, PPP1CC, C19orf73, AJUBA, CCBE1, MPP7, SHMT1, ERG28, CCDC85C, RNASE7, MRPL33, SEC14L3, SERTAD4, DNAJC5, RRS1, GPX8, USP39, MND1, FKBP9, ZCWPW1,
FAM47E-STBD1, TGM1, MRTFB, NPM1, TMSB4X, CENPM, LAS1L, BNIP3, DNAJC8, MIMS1, HNRNPA2B1, TCP11L1, PTCD3, HMGCS1, ARHGAP10, KPNB1, TK1, LPIN1, SNX2, TMPRSS4, SCD, SNX5, MTO1, TNFSF9, TIMCC,
ILDR2, CCND1, PGP, UBE2C, COL1A1, NTM, TCF15, SLC12A7, CSTF1, HYLS1, CCT4, CXCL14, ATAD2, FBXO9, GOLM1, CDK4, UCK2, NRG1, CFH, TEDC2, CMTM8, UGT8, EEPD1, GPT2, CKLF,
NXN, CDC25A, GLI2, PTPRF, TRIM28, SERBP1, KDELR2, ANXA1, EXOSC10, CLIP4, SPDL1, MAP3K20, MVK, CDCA3, XRCC5, PFDN1, STRA6, SCFD2, HSPE1, PCBD1, TOMM5, CDCA2, MRPL46, MCM6, NEGR1,
BCL2L1, PRDX1, UBE2T, ZNF695, ITGB3BP, CDC42EP3, PPP2R1B, CKS1B, FGFR2, PLPP3, MATR3, SDHAF3, GSG1, JTB, PELP1, DHODH, CCNQ, CCNB2, CENPW, CDCA5, SPARC, OLA1, MATN2, ABCA13, EPB41L1,
UBE4A, PSMF1, EME1, TAF9, OXSR1, MFAP1, DNAJC21, FIP1L1, ZFP36L2, SDF2L1, PSMB5, FZD2, MPHOSPH6, EFTUD2, HMGB2, SET, BABAM2, TREX2, GAS6, ADSL, DTX2, EEF1A2, C1GALT1, EIF5B, TOP2A,
HENMT1, CCT6A, LINC02762, ACAP2, TACC3, RRAGC, DOK7, CBFA2T2, CSTB, CNN1, PCLAF, HAUS8, PSPH

Link: https://pubchem.ncbi.nlm.nih.gov/compound/44259
